# LJP006 MCF10A 3H-ZSTK-474-1.11

Organism: Homo sapiens
Source: Enrichr library LINCS L1000 Chem Pert
Set type: genes differentially expressed after treatment with a drug or compound
Resource: https://clue.io/

Up-regulated or higher (62):
ADH1B, CBLB, PTGIS, FGFR2, CHIC2, SYNE2, DEFB1, TUBA1A, TMT1A, VCAN, TFPI, TES, RARRES1, CDKN1B, CD163, EFEMP1, AP1S2, DEPP1, DSP, CFH, PLCB1, SFRP1, LMO4, KIF14, SLC38A2,
MYLK, IGFBP5, FOXN3, BST2, TSC22D3, NOP53, APOD, PERP, JADE2, C7, FBN1, TCF4, PAWR, MAN1A1, FABP4, RPS4Y1, HERPUD1, GAS1, ANG, CXCL12, FLG, PAPSS2, PDGFRA, MAP2K5, PLA2G2A,
HMGB2, LOX, GULP1, CCNG2, HSD17B11, IQGAP2, HLA-DQB1, KLF2, BCL6, DPYSL2, TFAP2A, ID2

Down-regulated or lower (50):
BHLHE40, PPARG, MMP9, CCND1, CXCL1, PRPF4, PLAU, FOSL1, AZU1, LCN2, DEFA4, MAT2A, SNAP25, ADO, PHLDA1, HSPA1A, CXCL8, EGR2, SF1, EGR3, QPCT, IFI44, PMEPA1, GSTM3, KLF10,
MAP2K3, JUN, SPP1, PLAUR, PPIG, ADM, PCDH9, HBB, ELANE, SCG5, LGALS3BP, EGR1, CEACAM6, LUC7L3, GRIA2, HBEGF, TARBP1, PRRC2C, JMJD6, DKK3, STMN2, CDC25A, TARP, EREG, S100P
